Organism: Homo sapiens
Source: Enrichr library LINCS L1000 Chem Pert
Set type: genes differentially expressed after treatment with a drug or compound
Resource: https://clue.io/

Up-regulated or higher (115):
- CYLD (CYLD lysine 63 deubiquitinase)
- PTMA (prothymosin alpha)
- NPEPL1 (aminopeptidase like 1)
- ATP11B (ATPase phospholipid transporting 11B (putative))
- ESR1 (estrogen receptor 1)
- IL16 (interleukin 16)
- HEBP1 (heme binding protein 1)
- CYP2J2 (cytochrome P450 family 2 subfamily J member 2)
- PRCP (prolylcarboxypeptidase)
- BRD3OS (BRD3 opposite strand)
- AAK1 (AP2 associated kinase 1)
- CCHCR1 (coiled-coil alpha-helical rod protein 1)
- ZNF783 (zinc finger protein 783)
- ELAC2 (elaC ribonuclease Z 2)
- RFPL2 (ret finger protein like 2)
- AKR1B1 (aldo-keto reductase family 1 member B)
- DICER1 (dicer 1, ribonuclease III)
- CEACAM21 (CEA cell adhesion molecule 21)
- ZNHIT2 (zinc finger HIT-type containing 2)
- AZGP1P1 (AZGP1 pseudogene 1)
- MNAT1 (MNAT1 component of CDK activating kinase)
- ADCY2 (adenylate cyclase 2)
- ARHGAP35 (Rho GTPase activating protein 35)
- PKLR (pyruvate kinase L/R)
- COPZ2 (coat protein complex I subunit zeta 2)
- CCKBR (cholecystokinin B receptor)
- PPP1R14B (protein phosphatase 1 regulatory inhibitor subunit 14B)
- ZSWIM1 (zinc finger SWIM-type containing 1)
- LYRM1 (LYR motif containing 1)
- APOE (apolipoprotein E)
- GOLGA2 (golgin A2)
- GJB3 (gap junction protein beta 3)
- ARHGAP33 (Rho GTPase activating protein 33)
- NPTN (neuroplastin)
- PTK2B (protein tyrosine kinase 2 beta)
- CCDC59 (coiled-coil domain containing 59)
- HSP90B1 (heat shock protein 90 beta family member 1)
- CTRB2 (chymotrypsinogen B2)
- EGFR (epidermal growth factor receptor)
- PHGDH (phosphoglycerate dehydrogenase)
- MBNL1 (muscleblind like splicing regulator 1)
- EIF4B (eukaryotic translation initiation factor 4B)
- DERA (deoxyribose-phosphate aldolase)
- MELK (maternal embryonic leucine zipper kinase)
- SOX11 (SRY-box transcription factor 11)
- HSPH1 (heat shock protein family H (Hsp110) member 1)
- NABP1 (nucleic acid binding protein 1)
- NREP (neuronal regeneration related protein)
- HOMER2 (homer scaffold protein 2)
- BBX (BBX high mobility group box domain containing)
- BSPRY (B-box and SPRY domain containing)
- LAP3 (leucine aminopeptidase 3)
- HNRNPH2 (heterogeneous nuclear ribonucleoprotein H2)
- TBC1D1 (TBC1 domain family member 1)
- PKP3 (plakophilin 3)
- HEMK1 (HemK methyltransferase 1, mitochondrial release factors N(5)-glutamine)
- ADAM10 (ADAM metallopeptidase domain 10)
- C11orf71 (chromosome 11 open reading frame 71)
- CDH3 (cadherin 3)
- MPC2 (mitochondrial pyruvate carrier 2)
- FNBP1 (formin binding protein 1)
- CDHR1 (cadherin related family member 1)
- ZWINT (ZW10 interacting kinetochore protein)
- ADGRE5 (adhesion G protein-coupled receptor E5)
- DNTTIP2 (deoxynucleotidyltransferase terminal interacting protein 2)
- EN1 (engrailed homeobox 1)
- KLHL21 (kelch like family member 21)
- RPA1 (replication protein A1)
- CCL25 (C-C motif chemokine ligand 25)
- TAF4 (TATA-box binding protein associated factor 4)
- BCL2L14 (BCL2 like 14)
- ATP5MJ (ATP synthase membrane subunit j)
- AASS (aminoadipate-semialdehyde synthase)
- IGFBP1 (insulin like growth factor binding protein 1)
- AK2 (adenylate kinase 2)
- HADHA (hydroxyacyl-CoA dehydrogenase trifunctional multienzyme complex subunit alpha)
- CLEC16A (C-type lectin domain containing 16A)
- AURKA (aurora kinase A)
- APEH (acylaminoacyl-peptide hydrolase)
- ERLIN1 (ER lipid raft associated 1)
- JPT2 (Jupiter microtubule associated homolog 2)
- QTGAL (queuosine-tRNA galactosyltransferase)
- CD40 (CD40 molecule)
- PLXNA1 (plexin A1)
- UBQLN2 (ubiquilin 2)
- CAPN10 (calpain 10)
- HLF (HLF transcription factor, PAR bZIP family member)
- RPL18 (ribosomal protein L18)
- EAF2 (ELL associated factor 2)
- GPR22 (G protein-coupled receptor 22)
- GRID2 (glutamate ionotropic receptor delta type subunit 2)
- CLN5 (CLN5 lysosomal BMP synthase)
- CRIPT (CXXC repeat containing interactor of PDZ3 domain)
- FOXC2 (forkhead box C2)
- CCR9 (C-C motif chemokine receptor 9)
- REG1CP (regenerating family member 1 gamma, pseudogene)
- CALM3 (calmodulin 3)
- ITGB3BP (integrin subunit beta 3 binding protein)
- VIPAS39 (VPS33B interacting protein, apical-basolateral polarity regulator, spe-39 homolog)
- REEP5 (receptor accessory protein 5)
- CD44 (CD44 molecule (IN blood group))
- CHD8 (chromodomain helicase DNA binding protein 8)
- SLC27A3 (solute carrier family 27 member 3)
- BAP1 (BRCA1 associated deubiquitinase 1)
- CACNG5 (calcium voltage-gated channel auxiliary subunit gamma 5)
- GPR107 (G protein-coupled receptor 107)
- CNOT6 (CCR4-NOT transcription complex subunit 6)
- EPOR (erythropoietin receptor)
- HNF4G (hepatocyte nuclear factor 4 gamma)
- C6orf62 (chromosome 6 open reading frame 62)
- BCLAF1 (BCL2 associated transcription factor 1)
- AQP1 (aquaporin 1 (Colton blood group))
- B9D2 (B9 domain containing 2)
- ZNF586 (zinc finger protein 586)
- HLTF (helicase like transcription factor)

Down-regulated or lower (52):
- LPGAT1 (lysophosphatidylglycerol acyltransferase 1)
- ANGEL2 (angel homolog 2)
- ELK4 (ETS transcription factor ELK4)
- AIMP2 (aminoacyl tRNA synthetase complex interacting multifunctional protein 2)
- SPR (sepiapterin reductase)
- DNAH3 (dynein axonemal heavy chain 3)
- HLA-DPA1 (major histocompatibility complex, class II, DP alpha 1)
- AGPAT1 (1-acylglycerol-3-phosphate O-acyltransferase 1)
- ATP2B1 (ATPase plasma membrane Ca2+ transporting 1)
- ARAP2 (ArfGAP with RhoGAP domain, ankyrin repeat and PH domain 2)
- HTR3A (5-hydroxytryptamine receptor 3A)
- TRAPPC3 (trafficking protein particle complex subunit 3)
- EYA2 (EYA transcriptional coactivator and phosphatase 2)
- XPO7 (exportin 7)
- MTCL1 (microtubule crosslinking factor 1)
- ABCF2 (ATP binding cassette subfamily F member 2)
- HEG1 (heart development protein with EGF like domains 1)
- CREBBP (CREB binding lysine acetyltransferase)
- COCH (cochlin)
- DSP (desmoplakin)
- ITGBL1 (integrin subunit beta like 1)
- CCDC33 (coiled-coil domain containing 33)
- DUSP1 (dual specificity phosphatase 1)
- CTTN (cortactin)
- EGFR (epidermal growth factor receptor)
- AKTIP (AKT interacting protein)
- CCDC40 (coiled-coil domain 40 molecular ruler complex subunit)
- CAPRIN1 (cell cycle associated protein 1)
- COPS7B (COP9 signalosome subunit 7B)
- SEC63 (SEC63 protein translocation regulator)
- CNOT4 (CCR4-NOT transcription complex subunit 4)
- ASMT (acetylserotonin O-methyltransferase)
- ID3 (inhibitor of DNA binding 3)
- ID4 (inhibitor of DNA binding 4)
- LHCGR (luteinizing hormone/choriogonadotropin receptor)
- CHD3 (chromodomain helicase DNA binding protein 3)
- DAXX (death domain associated protein)
- BCR (BCR activator of RhoGEF and GTPase)
- ATF7IP (activating transcription factor 7 interacting protein)
- NET1 (neuroepithelial cell transforming 1)
- CEP85 (centrosomal protein 85)
- COPS8 (COP9 signalosome subunit 8)
- H2BC8 (H2B clustered histone 8)
- HSPA13 (heat shock protein family A (Hsp70) member 13)
- HTRA1 (HtrA serine peptidase 1)
- HSPA8 (heat shock protein family A (Hsp70) member 8)
- CHRNB1 (cholinergic receptor nicotinic beta 1 subunit)
- MARCKS (myristoylated alanine rich protein kinase C substrate)
- ACO2 (aconitase 2)
- DENR (density regulated re-initiation and release factor)
- ADD3 (adducin 3)
- CERS4 (ceramide synthase 4)

Set: CPC006 H1299 6H-pifithrin- ?-10.0
